Organism: Homo sapiens
Source: Harmonizome dataset Carcinogenome Chemical Perturbation Carcinogenicity Signatures
Set type: small molecule perturbation
Association: gene-small molecule perturbation associations by differential expression of gene following small molecule perturbation
Measurement: gene expression by L1000 assay

Increased expression (20):
PRKCQ, PAF1, USP6NL, PMM2, PWP2, SMARCB1, PFKL, NIT1, FGB, MTG1, IL4R, RPL39L, GDF10, MSL1, TEDC2, VGLL4, SACM1L, XRCC3, IRF2BP1, ZNF219

Decreased expression (17):
STAT1 RNF167 DERA PRPF4 ERCC5 PECR CHMP1B COTL1 BIRC2 PSMB7 SCYL2 PALLD SNX19 BCL10 PDLIM1 ST6GALNAC2 CALU

Set: CRCGN015_HEPG2_48H:A17
shahrm perturbation at 48 h in HEPG2 (Carcinogenome)
